Organism: Homo sapiens
Source: Harmonizome dataset Tahoe Therapeutics Tahoe 100M Perturbation Atlas
Set type: drug perturbation
Association: gene-drug perturbation associations by differential expression of gene following drug perturbation
Measurement: gene expression by RNA-seq

Increased expression (100):
CD55, BTBD9, MMAB, ZC3H3, VPS13C, GULP1, TRIO, TPR, KIDINS220, NFKB1, MATR3, B2M, HNRNPU, POLR2A, MYO9A, NIBAN1, ANKRD28, CD44, BBS9, SPDYA, OGA, FN1, MARK3, MED13L, PDLIM5,
WARS1, AKAP13, EPS8, HLA-B, SEMA3C, HNRNPA2B1, ISG15, HLA-A, SARNP, SLFN5, ELL2, SMURF2, CDC73, ARID4B, HERC1, ARFGEF1, RORA, PLOD2, PAFAH1B1, RAB7A, SOS1, HSP90AA1, LAMC2, RSRC1, USP15,
GFPT1, PHF3, FBXL2, DTNA, CALU, WDR70, RPS6KB1, ANKRD10, NR2C2, FLNB, FNIP1, UGCG, ANKRD11, MKLN1, MYO1D, ELF2, ABCA1, LMTK2, MCL1, DYNC1H1, TAF1D, GLRX, NAV1, MDM2, SFTPA2,
MARCHF6, EIF1, N4BP2L2, CYP1B1, MSN, MAP4, MAP3K2, RSF1, USP53, DCBLD2, ZSWIM6, TUFT1, SEM1, ZBTB20, NFKBIA, KDM4B, TTC17, ANKIB1, FAM13A, DOCK4, CAMTA1, ICE1, DHRS9, ARMH4, MBD5

Decreased expression (100):
- ERO1A (endoplasmic reticulum oxidoreductase 1 alpha)
- HSP90B1 (heat shock protein 90 beta family member 1)
- BACE2 (beta-secretase 2)
- MGAT5 (alpha-1,6-mannosylglycoprotein 6-beta-N-acetylglucosaminyltransferase)
- MUC16 (mucin 16, cell surface associated)
- GAPDH (glyceraldehyde-3-phosphate dehydrogenase)
- AGAP1 (ArfGAP with GTPase domain, ankyrin repeat and PH domain 1)
- ERRFI1 (ERBB receptor feedback inhibitor 1)
- TMSB10 (thymosin beta 10)
- ANKRD12 (ankyrin repeat domain 12)
- IFIT2 (interferon induced protein with tetratricopeptide repeats 2)
- PITPNC1 (phosphatidylinositol transfer protein cytoplasmic 1)
- IGFBP3 (insulin like growth factor binding protein 3)
- LMO7 (LIM domain 7)
- MAST4 (microtubule associated serine/threonine kinase family member 4)
- ATP2C2 (ATPase secretory pathway Ca2+ transporting 2)
- ANXA2 (annexin A2)
- TPT1 (tumor protein, translationally-controlled 1)
- PDE4D (phosphodiesterase 4D)
- KYNU (kynureninase)
- LIMCH1 (LIM and calponin homology domains 1)
- ESYT2 (extended synaptotagmin 2)
- F3 (coagulation factor III, tissue factor)
- IGF1R (insulin like growth factor 1 receptor)
- NPTN (neuroplastin)
- IFIH1 (interferon induced with helicase C domain 1)
- FTL (ferritin light chain)
- RAB1A (RAB1A, member RAS oncogene family)
- HSP90AB1 (heat shock protein 90 alpha family class B member 1)
- PELI1 (pellino E3 ubiquitin protein ligase 1)
- HSPA5 (heat shock protein family A (Hsp70) member 5)
- CEMIP (cell migration inducing hyaluronidase 1)
- CSNK1A1 (casein kinase 1 alpha 1)
- NDRG1 (N-myc downstream regulated 1)
- EXT1 (exostosin glycosyltransferase 1)
- GPRC5A (G protein-coupled receptor class C group 5 member A)
- ZMYND8 (zinc finger MYND-type containing 8)
- ZMYM2 (zinc finger MYM-type containing 2)
- RIGI (RNA sensor RIG-I)
- ASH1L (ASH1 like histone lysine methyltransferase)
- IGFBP5 (insulin like growth factor binding protein 5)
- IMMP2L (inner mitochondrial membrane peptidase subunit 2)
- SLC7A2 (solute carrier family 7 member 2)
- MT2A (metallothionein 2A)
- ALCAM (activated leukocyte cell adhesion molecule)
- LDHA (lactate dehydrogenase A)
- RPS16 (ribosomal protein S16)
- ZNF292 (zinc finger protein 292)
- LGALS3 (galectin 3)
- PTPRM (protein tyrosine phosphatase receptor type M)
- RPL31 (ribosomal protein L31)
- SQSTM1 (sequestosome 1)
- TEAD1 (TEA domain transcription factor 1)
- OSMR (oncostatin M receptor)
- GOLGA4 (golgin A4)
- KDM7A (lysine demethylase 7A)
- NAMPT (nicotinamide phosphoribosyltransferase)
- TANC2 (tetratricopeptide repeat, ankyrin repeat and coiled-coil containing 2)
- INTS6 (integrator complex subunit 6)
- JUP (junction plakoglobin)
- MYO1E (myosin IE)
- NCOR2 (nuclear receptor corepressor 2)
- DLG1 (discs large MAGUK scaffold protein 1)
- BCL2L1 (BCL2 like 1)
- PRRC2C (proline rich coiled-coil 2C)
- GRB10 (growth factor receptor bound protein 10)
- KATNBL1 (katanin regulatory subunit B1 like 1)
- STEAP4 (STEAP4 metalloreductase)
- TAOK3 (TAO kinase 3)
- RICTOR (RPTOR independent companion of MTOR complex 2)
- RBM47 (RNA binding motif protein 47)
- EEF2 (eukaryotic translation elongation factor 2)
- SLMAP (sarcolemma associated protein)
- LAMB3 (laminin subunit beta 3)
- TJP1 (tight junction protein 1)
- MBOAT2 (membrane bound glycerophospholipid O-acyltransferase 2)
- SLC38A1 (solute carrier family 38 member 1)
- KDM6A (lysine demethylase 6A)
- LPP (LIM domain containing preferred translocation partner in lipoma)
- UBC (ubiquitin C)
- OFD1 (OFD1 centriole and centriolar satellite protein)
- TRA2A (transformer 2 alpha homolog)
- SACK1A (scaffolding CK1 anchoring protein A)
- MSI2 (musashi RNA binding protein 2)
- CMIP (c-Maf inducing protein)
- ZC3HAV1 (zinc finger CCCH-type containing, antiviral 1)
- PERP (p53 apoptosis effector related to PMP22)
- CEP350 (centrosomal protein 350)
- ITCH (itchy E3 ubiquitin protein ligase)
- RREB1 (ras responsive element binding protein 1)
- MPRIP (myosin phosphatase Rho interacting protein)
- SLC12A2 (solute carrier family 12 member 2)
- NGLY1 (N-glycanase 1)
- HIVEP3 (HIVEP zinc finger 3)
- GBE1 (1,4-alpha-glucan branching enzyme 1)
- HERC4 (HECT and RLD domain containing E3 ubiquitin protein ligase 4)
- LOC112694756 (uncharaterized LOC112694756)
- SPAG9 (sperm associated antigen 9)
- JARID2 (jumonji and AT-rich interaction domain containing 2)
- RPL9 (ribosomal protein L9)

Gene list: GSK1059615_NCI-H2122
GSK1059615 perturbation in NCI-H2122 cell line (Tahoe Therapeutics)
